Organism: Homo sapiens
Source: Harmonizome dataset DeepCoverMOA Drug Mechanisms of Action
Set type: drug perturbation
Association: gene-small molecule associations by differential expression of gene following small molecule perturbation
Measurement: protein expression by mass spectrometry

High expression (99):
HSP90AB3P, PEX7, FAM193B, ENO1, LSM1, NRIP1, PLK1, SYTL3, MED12L, ODC1, CBLL1, CDC20, HYLS1, CADPS, ZRANB1, BFAR, LONP2, ID1, KNSTRN, POLR3H, PPME1, TTN, PROSER3, RFWD3, RGN,
ZBTB44, PTPRU, TYMS, COQ10B, NDUFA3, STX1A, FBXO45, RFLNB, SUV39H1, SHQ1, TEX15, FABP6, DEPDC1, PIGX, PCLAF, PITX1, HSF2, BUB1, MRFAP1, ACOX1, TMEM131L, HOXA7, ZNF724, ASPM, RBIS,
ZBED1, KPNA2, NOVA1, ZMYND19, PRAME, ASTE1, ANTKMT, TTK, MPHOSPH9, UCK2, MSMO1, EXO1, METTL18, DENND5B, THAP4, SP100, CDCA7, ITGB1BP1, EPOP, CCDC170, TSR2, GLUL, HOXA9, E2F7, FEM1A,
SLC9A1, POLR1D, PIAS4, RNF220, SIVA1, PTP4A2, DGKH, ARID3A, MKX, POLR2K, REX1BD, MCM10, AMD1, KLHL25, ODAD2, CHEK1, TTPA, AEBP2, PIGH, HELLS, CDKN3, CDC25B, COA5, CENPE

Low expression (99):
- TMEM263 (transmembrane protein 263)
- SERPINE1 (serpin family E member 1)
- VGF (VGF nerve growth factor inducible)
- KDM5B (lysine demethylase 5B)
- RPL18 (ribosomal protein L18)
- H1-4 (H1.4 linker histone, cluster member)
- PCBD1 (pterin-4 alpha-carbinolamine dehydratase 1)
- KMT2B (lysine methyltransferase 2B)
- GPATCH4 (G-patch domain containing 4 (gene/pseudogene))
- B3GNT3 (UDP-GlcNAc:betaGal beta-1,3-N-acetylglucosaminyltransferase 3)
- GDF15 (growth differentiation factor 15)
- POLR1G (RNA polymerase I subunit G)
- AKNA (AT-hook transcription factor)
- NRP1 (neuropilin 1)
- PYGM (glycogen phosphorylase, muscle associated)
- TCOF1 (treacle ribosome biogenesis factor 1)
- HMGN4 (high mobility group nucleosomal binding domain 4)
- PLAU (plasminogen activator, urokinase)
- H1-0 (H1.0 linker histone)
- H1-3 (H1.3 linker histone, cluster member)
- SEMA3B (semaphorin 3B)
- SESN2 (sestrin 2)
- CCDC71L (coiled-coil domain containing 71 like)
- KSR2 (kinase suppressor of ras 2)
- ITPR2 (inositol 1,4,5-trisphosphate receptor type 2)
- AP3D1 (adaptor related protein complex 3 subunit delta 1)
- PDE2A (phosphodiesterase 2A)
- ZCCHC17 (zinc finger CCHC-type containing 17)
- PLAUR (plasminogen activator, urokinase receptor)
- KNOP1 (lysine rich nucleolar protein 1)
- CPLANE1 (ciliogenesis and planar polarity effector complex subunit 1)
- PPP1R15A (protein phosphatase 1 regulatory subunit 15A)
- TMBIM6 (transmembrane BAX inhibitor motif containing 6)
- S100PBP (S100P binding protein)
- NKAP (NFKB activating protein)
- CD55 (CD55 molecule (Cromer blood group))
- RPL37 (ribosomal protein L37)
- RBBP6 (RB binding protein 6, ubiquitin ligase)
- TET1 (tet methylcytosine dioxygenase 1)
- ADCY10 (adenylate cyclase 10)
- SLC44A2 (solute carrier family 44 member 2 (CTL2 blood group))
- TP53 (tumor protein p53)
- LAMC2 (laminin subunit gamma 2)
- FHIT (fragile histidine triad diadenosine triphosphatase)
- CDA (cytidine deaminase)
- TACSTD2 (tumor associated calcium signal transducer 2)
- ATG2A (autophagy related 2A)
- NDRG1 (N-myc downstream regulated 1)
- CUL9 (cullin 9)
- ATP9A (ATPase phospholipid transporting 9A)
- NR1D2 (nuclear receptor subfamily 1 group D member 2)
- AGPAT4 (1-acylglycerol-3-phosphate O-acyltransferase 4)
- KDM6B (lysine demethylase 6B)
- JUN (Jun proto-oncogene, AP-1 transcription factor subunit)
- RRBP1 (ribosome binding protein 1)
- GLRX (glutaredoxin)
- GPATCH8 (G-patch domain containing 8)
- RNASE4 (ribonuclease A family member 4)
- NUDT6 (nudix hydrolase 6)
- ZNF768 (zinc finger protein 768)
- RPL6 (ribosomal protein L6)
- H1-2 (H1.2 linker histone, cluster member)
- PRG4 (proteoglycan 4)
- RETREG1 (reticulophagy regulator 1)
- ZNF76 (zinc finger protein 76)
- TLCD4 (TLC domain containing 4)
- SEMG2 (semenogelin 2)
- COL14A1 (collagen type XIV alpha 1 chain)
- DOP1A (DOP1 leucine zipper like protein A)
- SLC41A3 (solute carrier family 41 member 3)
- P4HA1 (prolyl 4-hydroxylase subunit alpha 1)
- PPARD (peroxisome proliferator activated receptor delta)
- EIF5B (eukaryotic translation initiation factor 5B)
- IGFBP5 (insulin like growth factor binding protein 5)
- ZC3H10 (zinc finger CCCH-type containing 10)
- MDK (midkine)
- CBR1 (carbonyl reductase 1)
- CMPK2 (cytidine/uridine monophosphate kinase 2)
- TMEM106B (transmembrane protein 106B)
- HECA (HECA ribonucleoprotein granule regulator)
- SRRM1 (serine and arginine repetitive matrix 1)
- ZBTB4 (zinc finger and BTB domain containing 4)
- UQCR10 (ubiquinol-cytochrome c reductase, complex III subunit X)
- CELSR1 (cadherin EGF LAG seven-pass G-type receptor 1)
- F2 (coagulation factor II, thrombin)
- LAMB3 (laminin subunit beta 3)
- BLOC1S1 (biogenesis of lysosomal organelles complex 1 subunit 1)
- RPL19 (ribosomal protein L19)
- STARD3NL (STARD3 N-terminal like)
- PRR36 (proline rich 36)
- VEZT (vezatin, adherens junctions transmembrane protein)
- PLIN2 (perilipin 2)
- R3HDM4 (R3H domain containing 4)
- HMGA1 (high mobility group AT-hook 1)
- MCF2L (MCF.2 cell line derived transforming sequence like)
- HMGN1 (high mobility group nucleosome binding domain 1)
- HMGA2 (high mobility group AT-hook 2)
- ERRFI1 (ERBB receptor feedback inhibitor 1)
- H1-5 (H1.5 linker histone, cluster member)

Gene list: LUBIPROSTONE
Link: https://pubchem.ncbi.nlm.nih.gov/compound/157920
